# CPC017 MCF7 24H-vorinostat-10.0

Organism: Homo sapiens
Source: Enrichr library LINCS L1000 Chem Pert
Set type: genes differentially expressed after treatment with a drug or compound
Resource: https://clue.io/

Up-regulated or higher (234):
KRAS, B9D2, PKP3, ADAM22, ANXA9, BDH2, CHIT1, C1QB, CRYGB, BAIAP3, ARHGAP12, PNP, CCNA2, DST, GNA11, CLU, IGF2R, DDX56, CCNA1, ANGPTL2, ALDH7A1, ABCF3, CREBL2, CRISP1, CS,
ITGB4, ATRX, APOA1, GTF2E2, APBA1, RASA1, KRIT1, EN2, FOXO4, EID1, NAXD, AKR7A2, PTPRF, ARID1A, DCTD, ZXDB, TLR5, DAPK1, CCR9, HLA-F-AS1, TAF7L, ATP6V0A2, DSG2, IFT122, EPHA3,
CFH, ALAS1, FRS2, COPS8, LIMCH1, MPC2, ALDH3A2, DYRK2, GADD45A, NOTCH1, ZWINT, HAB1, ARHGAP28, APOE, UBL4A, MXI1, ASPH, LAMA3, ADCYAP1, GRN, CCDC144A, AHCYL2, TAF9B, PACSIN3, AKT1,
CRYGC, LIG3, EMG1, NSG2, GDF10, JAG2, HIGD1B, BAP1, DR1, CD44, ABCC6, NR2F6, BNIP3, ENSA, RAB3GAP2, ACOX3, PTPN21, CACNA1F, TRIM2, RAD50, NR3C1, ACAA2, GNAI3, MACROH2A1, ZWILCH,
EPS15L1, IRS1, LAMA1, DHRS12, TAF1A, ALDH1B1, RIPOR1, CAMK2B, NFIB, ACOT9, EDEM3, PIN1P1, NOP14-AS1, SNX6, SLC17A7, GRK6, CCKBR, PROM1, ABCC3, ATP5MJ, CCND2, ELP4, CNPPD1, IGFBP1, ABAT,
MAP3K4, TM9SF2, C2CD2L, WASHC3, GTF2H3, CAPN1, DKK3, DCUN1D4, ITGA2, APIP, DDX52, ADARB1, BMAL1, IL17RC, CA12, SLC27A3, KCNF1, DUSP22, KDM6A, ERBB3, BHMT2, DTL, BEST2, FBXO24, CDK10,
KAT2B, PTK2B, PLS1, CRH, FSHB, RMC1, COPS7B, DKFZP434A062, FYN, DMTN, ATXN2L, CEP85, CDKN2A, SPP1, PTPN12, DSTNP2, ARHGEF18, CEP68, LINC00115, ACADL, BIRC2, APBB2, BABAM2, CTSS, COL1A1,
PPP1R3D, CAPRIN1, KATNA1, CTNNA1, DCLK1, PMVK, BATF, GALR2, H2AX, C10orf95, CACNA1D, KAZN, HMGXB4, NOX4, KIFC3, CPNE6, GSC2, MIA2, AURKA, DPM2, CALU, GRM1, GNB1, ETV2, NEU2,
PPP6R1, ABCB6, TMEM156, ADAM23, AOC3, ZXDC, GK, VCAM1, CDKN2D, PTPRC, AOX1, FAS, NPAS2, AKR1C2, DNAJC15, TEDC2, ECEL1, PPIG, EI24, AKR1C3, E2F3, RELB, AVEN, CHRNA2, ELK1,
APOOL, AVP, DPT, CXCR6, CD300A, PAGR1, BRMS1, SYTL2, GHR

Down-regulated or lower (234):
AARS1, AARSD1, AASDHPPT, ABHD17A, ACTB, ACTN4, ACTR2, ACTR5, ADAM5, ADCY1, ADCY2, ADD3, ADGRB1, ADGRE3, ADSL, AFF1, AGER, AGK, ALDOC, AMD1, AMH, ANKHD1, ANKLE2, ANKRD27, ANXA3,
ANXA5, APAF1, APPBP2, ARAP2, ARHGAP25, ARHGAP35, ARHGDIB, ARHGEF12, ARHGEF40, ARID4B, ARL6IP4, ARMC8, ASB1, ASB8, ASMT, ASPN, ATP2A3, ATP2C1, ATP5MG, ATP8B4, ATP9A, B3GALT1, BAHD1, BAZ2A, BCL6,
BLCAP, BMP4, BMP7, BSPRY, BTN3A1, C2CD2, CABIN1, CACNG2, CADM4, CAPN2, CAPZB, CASP10, CBX3, CCDC93, CCHCR1, CCNT2, CCZ1, CD207, CD244, CD3G, CD4, CD44, CD47, CD80, CD84,
CDC123, CDC14A, CDC42EP2, CDC42EP3, CDH18, CDKL5, CES3, CHD3, CHRNA4, CIRBP, CLCA1, CLINT1, CNN3, COA1, COL5A1, COL6A1, CROCC, CRYBB1, CRYZ, CSPG5, CTNND1, CTSE, CTTN, CXCR1, CYP1A1,
DAXX, DBN1, DBP, DCAF8, DCAKD, DDOST, DDT, DEGS1, DGCR6L, DIMT1, DIPK2B, DKK3, DMP1, DNAH17, DNAJA2, DNAJC4, DPP6, DSCC1, DSP, DTX3, DUSP3, DUSP4, DUX1, DVL2, EBP,
EED, EFCAB14, EIF1, EIF2AK1, EIF4A1, ELK4, ELMO1, EPB41L1, EPS8L3, EVI2B, FAM13A, FAM171A1, FBLN2, FBRS, FBXO11, FERMT2, FGF18, FKBP1A, FPGT, FRAT2, FRMPD1, FRZB, FUBP1, FUT9, FZD1,
GABPA, GABRR2, GAPDH, GATA3, GCNT1, GFI1B, GGCX, GLOD4, GLRX3, GMIP, GNPAT, GORASP2, GOSR1, GPATCH3, GPR161, GPR25, GUCY1A2, H2BC9, HADH, HEMK1, HLA-DMA, HLA-DRA, HMG20B, HOXD10, HR44,
HUWE1, ICA1, JMJD6, JPT2, KBTBD2, KXD1, LAGE3, LINC01565, LPGAT1, MMP2, MNAT1, MOG, MYL9, MYO1F, NCK2, NOSIP, NPRL3, NREP, NUSAP1, OXCT1, P2RY13, PLK1, POLD4, POP4, PRDX6,
PRR15L, PSME2, PUM2, RAB3GAP1, RAC2, RFC2, RFX5, SCCPDH, SHB, SMNDC1, STAT5B, SUPV3L1, SYNE2, TAF6, TCERG1, TENT5A, TIMM17B, TMCO1, TOP2A, TRAPPC6A, UBE2L6, UBE3C, URI1, UTP25, ZC2HC1C,
ZNF768, ZNF839, ZNF93, ZNHIT1, ZPBP, ZRSR2, ZSCAN12, ZSCAN16, ZYX
